Neratinib (maleate)_A-427
Homo sapiens, Harmonizome dataset Tahoe Therapeutics Tahoe 100M Perturbation Atlas

Neratinib (maleate) perturbation in A-427 cell line (Tahoe Therapeutics)

Set type: drug perturbation
Association: gene-drug perturbation associations by differential expression of gene following drug perturbation
Measurement: gene expression by RNA-seq

Increased expression (100):
SCD, SLC2A3, UAP1, TXNRD1, GAPDH, TMEM41B, STARD4, RTN4, ALDH1A1, JMJD1C, VMP1, ERRFI1, BIRC3, ITGB1, EGLN1, ANK2, PCBP2, EZR, EEF2, MMP12, ADAM17, SLC38A1, CTNNA1, VIM, PRKCI,
SQSTM1, KDM3A, PDE4B, NIBAN1, UBC, DCBLD2, PPP4R1, SESN2, IL6ST, CXADR, TBK1, ANXA1, ARL5B, KIF1B, EEF1A1, MAP1B, RIMS2, XPO1, MATR3, POTEF, POLR2A, THOC1, CHD1, IPO7, KPNA4,
LAMC1, LOC112694756, PJA2, PDE4D, PIK3CA, CALR, AKT3, MARCHF4, CDK19, HELB, PPP2R2A, KLC1, ACTR2, CEP70, KIF5B, CEP95, HSPA9, CPOX, CEP192, FDPS, TPD52, AAK1, EIF4B, PHLDA1, PCM1,
DOCK3, ATP11B, VGLL4, PRRC2A, ITGBL1, NFAT5, SPTBN1, MACF1, GFPT1, DKK1, IGF2BP2, APBB2, TOM1L1, SOS1, MLLT10, CD164, TNFRSF10B, CCNY, NDUFV2, PHC3, PUM2, NCAPD2, PREPL, LGALS12, NEK7

Decreased expression (100):
- NLGN1 (neuroligin 1)
- TMSB10 (thymosin beta 10)
- HSP90AA1 (heat shock protein 90 alpha family class A member 1)
- HMGA2 (high mobility group AT-hook 2)
- ROBO2 (roundabout guidance receptor 2)
- EHBP1 (EH domain binding protein 1)
- RPS12 (ribosomal protein S12)
- NAP1L1 (nucleosome assembly protein 1 like 1)
- DPYD (dihydropyrimidine dehydrogenase)
- LRRTM4 (leucine rich repeat transmembrane neuronal 4)
- ASPH (aspartate beta-hydroxylase)
- RPL37A (ribosomal protein L37a)
- ACTG1 (actin gamma 1)
- TENM3 (teneurin transmembrane protein 3)
- INTS6 (integrator complex subunit 6)
- TAS2R14 (taste 2 receptor member 14)
- ERBB4 (erb-b2 receptor tyrosine kinase 4)
- ZNF804A (zinc finger protein 804A)
- RPL23 (ribosomal protein L23)
- LRPPRC (leucine rich pentatricopeptide repeat containing)
- MTAP (methylthioadenosine phosphorylase)
- SLC38A2 (solute carrier family 38 member 2)
- RPL9 (ribosomal protein L9)
- TPT1 (tumor protein, translationally-controlled 1)
- VTI1A (vesicle transport through interaction with t-SNAREs 1A)
- RPS3 (ribosomal protein S3)
- SEMA3A (semaphorin 3A)
- TBL1XR1 (TBL1X/Y related 1)
- SERPINB2 (serpin family B member 2)
- MYL12B (myosin light chain 12B)
- AKAP12 (A-kinase anchoring protein 12)
- RPL12 (ribosomal protein L12)
- RPS19 (ribosomal protein S19)
- PCDH7 (protocadherin 7)
- HDAC9 (histone deacetylase 9)
- NEBL (nebulette)
- RPS27A (ribosomal protein S27a)
- NHSL1 (NHS like 1)
- HSP90AB1 (heat shock protein 90 alpha family class B member 1)
- MGAT4C (MGAT4 family member C)
- PTMA (prothymosin alpha)
- IFIH1 (interferon induced with helicase C domain 1)
- ADIPOR2 (adiponectin receptor 2)
- MSRB3 (methionine sulfoxide reductase B3)
- KCNQ5 (potassium voltage-gated channel subfamily Q member 5)
- PPP6R3 (protein phosphatase 6 regulatory subunit 3)
- HNRNPH1 (heterogeneous nuclear ribonucleoprotein H1)
- RPL26 (ribosomal protein L26)
- EGR1 (early growth response 1)
- HERC4 (HECT and RLD domain containing E3 ubiquitin protein ligase 4)
- TM4SF1 (transmembrane 4 L six family member 1)
- SYT1 (synaptotagmin 1)
- CSMD3 (CUB and Sushi multiple domains 3)
- FTL (ferritin light chain)
- AEBP2 (AE binding protein 2)
- RBMS3 (RNA binding motif single stranded interacting protein 3)
- HNRNPA2B1 (heterogeneous nuclear ribonucleoprotein A2/B1)
- RPL31 (ribosomal protein L31)
- EIF4G3 (eukaryotic translation initiation factor 4 gamma 3)
- RNF213 (ring finger protein 213)
- RPL37 (ribosomal protein L37)
- MYL12A (myosin light chain 12A)
- LRRC23 (leucine rich repeat containing 23)
- RAB7A (RAB7A, member RAS oncogene family)
- FSTL5 (follistatin like 5)
- RPS8 (ribosomal protein S8)
- COMMD10 (COMM domain containing 10)
- SRGAP1 (SLIT-ROBO Rho GTPase activating protein 1)
- RPL36 (ribosomal protein L36)
- NUP98 (nucleoporin 98 and 96 precursor)
- ATRX (ATRX chromatin remodeler)
- PCF11 (PCF11 cleavage and polyadenylation factor subunit)
- ANKRD12 (ankyrin repeat domain 12)
- RPL11 (ribosomal protein L11)
- TBCA (tubulin folding cofactor A)
- CCSER1 (coiled-coil serine rich protein 1)
- AHRR (aryl hydrocarbon receptor repressor)
- ELP4 (elongator acetyltransferase complex subunit 4)
- UBAP2 (ubiquitin associated protein 2)
- CALM1 (calmodulin 1)
- CDK6 (cyclin dependent kinase 6)
- TRA2B (transformer 2 beta homolog)
- YAP1 (Yes1 associated transcriptional regulator)
- DENND5A (DENN domain containing 5A)
- TMEM108 (transmembrane protein 108)
- CUX1 (cut like homeobox 1)
- NUCKS1 (nuclear casein kinase and cyclin dependent kinase substrate 1)
- PHF14 (PHD finger protein 14)
- DDX5 (DEAD-box helicase 5)
- P3H2 (prolyl 3-hydroxylase 2)
- PDGFC (platelet derived growth factor C)
- CDH12 (cadherin 12)
- MTHFD2L (methylenetetrahydrofolate dehydrogenase (NADP+ dependent) 2 like)
- CMIP (c-Maf inducing protein)
- CCT4 (chaperonin containing TCP1 subunit 4)
- TRAF3 (TNF receptor associated factor 3)
- PRDX1 (peroxiredoxin 1)
- RPL5 (ribosomal protein L5)
- HSPA5 (heat shock protein family A (Hsp70) member 5)
- PCLO (piccolo presynaptic cytomatrix protein)
